# PAQR9

Organism: Homo sapiens
Source: CM4AI KOLF21J CRISPRi Gene Perturbation Atlas, Harmonizome

Up-regulated genes (237):
ABCA13, ABCC8, ABHD14B, AGR2, AKR1C2, ALX4, ANGPT4, ANGPTL5, ANGPTL6, ANKRD29, APOL3, APOL6, ARHGAP40, ARMCX5-GPRASP2, ARMH2, ATP6V0A2, AURKC, B3GAT3, B4GALNT1, BAHD1, BCKDHB, BDKRB1, BDKRB2, BMP5, BTNL9,
C10orf67, C17orf114, C20orf144, C22orf42, C3orf22, C3orf80, C5AR1, C6orf120, CALHM6, CALML6, CAMK1G, CAMK2A, CAPN3, CASP5, CBLN3, CCDC116, CCDC177, CCDC183, CCR9, CD70, CD8A, CDKN2A, CELF3, CFB, CHCT1,
CIMIP3, CIMIP7, CLDN24, CLDN3, CLDN34, CLEC20A, CMPK2, COX4I2, COXFA4L3, CPA5, CRYBA1, CSTF2T, CTSF, DAW1, DBH, DNMT3L, DUSP14, EBI3, EDN3, EFEMP2, ERICH4, EXO1, F2, F2RL3, FAM163A,
FAM204A, FAM209A, FANCG, FCRL5, FER1L6, FGD2, FGF7, FRK, GALNT15, GALR1, GAP43, GATAD2B, GGN, GLOD5, GPBAR1, GPR12, GPR132, GPRC6A, GSTT4, GUCY2D, GZMM, H2BK1, H2BW2, H3C3, HAPSTR2,
HBZ, HCRT, HEPACAM, HERC1, HES5, HSPA1L, HSPB6, IFNL4, IGF2, IL12A, IL2RA, ITGA10, ITGB7, KCNA7, KCNU1, KLF16, KLK11, KLLN, KPNA3, KRT10, KRTAP9-4, LBX2, LGSN, LITAFD, LMO1,
LRRC37A2, LY6S, MAGED4, MAGIX, MC1R, MCOLN3, MEIKIN, MEIOB, MIOX, MLC1, MMP12, MS4A12, MUC5B, NDRG1, NDUFAB1, NFAM1, NFATC2IP, NNMT, NTN5, NXNL1, OBSCN, OIT3, OR10A6, OR14A16, OR5V1,
ORM2, OVOL3, OXER1, PAX3, PAX6, PCDHA11, PEX2, PGA5, PHF14, PLA1A, PLA2G4E, PLAAT2, PLEKHS1, PNLIPRP3, POTEF, PPCS, PRH2, PROB1, PRR15L, PTGS1, PTP4A1, PTPMT1, RAD21L1, RANBP2, RELN,
RLBP1, RNF138, RSAD2, RSPH4A, S100A2, SAMD15, SAPCD1, SCAF1, SDC2, SELE, SEPSECS, SERPINA5, SERTM2, SHBG, SLC22A16, SLC22A6, SLC23A3, SLC27A1, SLC6A5, SLC6A7, SNX10, SPACA3, SPDYE6, SRPK3, SRSF8,
STARD3NL, STMN4, SYCP2L, TAFA3, TAS2R5, TCP11X2, TECTB, TEX29, TGM6, THEM5, THRB, TIFAB, TIGD6, TIMD4, TLR8, TM4SF19, TMEM212, TMEM225B, TMEM275, TMEM98, TNIP3, TNKS, TRIM31, TSHZ2, TTLL2,
TTR, TUBB8, UBA7, UNC13C, VAX2, WDR37, XCL1, XIRP1, ZC2HC1B, ZNF565, ZNF575, ZNF99
